Set: BRD-K26508045
Species: Homo sapiens
Database: Harmonizome dataset LINCS L1000 CMAP Chemical Perturbation Consensus Signatures
Set type: small molecule perturbation
Association: gene-small molecule associations by differential expression of gene following small molecule perturbation
Measurement: gene expression by L1000 assay

Increased expression (8):
- CHN1 (chimerin 1)
- NUP85 (nucleoporin 85)
- CIAO3 (cytosolic iron-sulfur assembly component 3)
- PIK3CA (phosphatidylinositol-4,5-bisphosphate 3-kinase catalytic subunit alpha)
- EPS8 (EGFR pathway substrate 8, signaling adaptor)
- PAN2 (poly(A) specific ribonuclease subunit PAN2)
- PTDSS1 (phosphatidylserine synthase 1)
- TRIM2 (tripartite motif containing 2)

Decreased expression (8):
- GAPDH (glyceraldehyde-3-phosphate dehydrogenase)
- CRCT1 (cysteine rich C-terminal 1)
- EDF1 (endothelial differentiation related factor 1)
- SEC23B (SEC23 homolog B, COPII component)
- NSDHL (NAD(P) dependent 3-beta-hydroxysteroid dehydrogenase NSDHL)
- KIR2DS4 (killer cell immunoglobulin like receptor, two Ig domains and short cytoplasmic tail 4 (gene/pseudogene))
- TGFB3 (transforming growth factor beta 3)
- UBA5 (ubiquitin like modifier activating enzyme 5)
